Organism: Homo sapiens
Source: Enrichr library SysMyo Muscle Gene Sets
Set type: genes differentially expressed in disease samples or models against controls
Resource: http://sys-myo.rhcloud.com/

Up-regulated or higher (118):
- AC093673.5
- ACP5 (acid phosphatase 5, tartrate resistant)
- ACTC1 (actin alpha cardiac muscle 1)
- AIF1 (allograft inflammatory factor 1)
- AK1 (adenylate kinase 1)
- ANKRD37 (ankyrin repeat domain 37)
- AP2S1 (adaptor related protein complex 2 subunit sigma 1)
- ARRB2 (arrestin beta 2)
- ATP5F1C (ATP synthase F1 subunit gamma)
- ATP6V1E1 (ATPase H+ transporting V1 subunit E1)
- BID (BH3 interacting domain death agonist)
- BIRC3 (baculoviral IAP repeat containing 3)
- C1QC (complement C1q C chain)
- CCL13 (C-C motif chemokine ligand 13)
- CCL2 (C-C motif chemokine ligand 2)
- CD84 (CD84 molecule)
- CD86 (CD86 molecule)
- CDKN1A (cyclin dependent kinase inhibitor 1A)
- CDKN3 (cyclin dependent kinase inhibitor 3)
- CHN1 (chimerin 1)
- CHRNA1 (cholinergic receptor nicotinic alpha 1 subunit)
- CHRND (cholinergic receptor nicotinic delta subunit)
- CILP (cartilage intermediate layer protein)
- CKS2 (CDC28 protein kinase regulatory subunit 2)
- CLIC4 (CLIC family member 4)
- CMTM7 (CKLF like MARVEL transmembrane domain containing 7)
- CRYAB (crystallin alpha B)
- CXCR4 (C-X-C motif chemokine receptor 4)
- DENND10P1 (DENND10 pseudogene 1)
- DUSP1 (dual specificity phosphatase 1)
- DUSP23 (dual specificity phosphatase 23)
- EGR3 (early growth response 3)
- ETV5 (ETS variant transcription factor 5)
- F13A1 (coagulation factor XIII A chain)
- FAS (Fas cell surface death receptor)
- FCER1G (Fc epsilon receptor Ig)
- FERMT3 (FERM domain containing kindlin 3)
- FOS (Fos proto-oncogene, AP-1 transcription factor subunit)
- GASK1B (golgi associated kinase 1B)
- GCHFR (GTP cyclohydrolase I feedback regulator)
- GLIPR2 (GLI pathogenesis related 2)
- GPR34 (G protein-coupled receptor 34)
- HACL2 (2-hydroxyacyl-CoA lyase 2)
- HCFC1R1 (host cell factor C1 regulator 1)
- IFI16 (interferon gamma inducible protein 16)
- IL21R-AS1 (IL21R antisense RNA 1)
- IL32 (interleukin 32)
- JAM3 (junctional adhesion molecule 3)
- LAIR1 (leukocyte associated immunoglobulin like receptor 1)
- LAPTM5 (lysosomal protein transmembrane 5)
- LCE1B (late cornified envelope 1B)
- LGALS3 (galectin 3)
- LINC03011 (long independently transcribed non-coding RNA 3011)
- LIPA (lipase A, lysosomal acid type)
- LMOD2 (leiomodin 2)
- LY96 (lymphocyte antigen 96)
- MIEN1 (migration and invasion enhancer 1)
- MOB1A (MOB kinase activator 1A)
- MPI (mannose phosphate isomerase)
- MPP1 (MAGUK p55 scaffold protein 1)
- MS4A6A (membrane spanning 4-domains A6A)
- MTSS1 (MTSS I-BAR domain containing 1)
- MUSK (muscle associated receptor tyrosine kinase)
- MYBPH (myosin binding protein H)
- MYC (MYC proto-oncogene, bHLH transcription factor)
- MYF6 (myogenic factor 6)
- MYH3 (myosin heavy chain 3)
- MYH8 (myosin heavy chain 8)
- MYL5 (myosin light chain 5)
- NAPA (NSF attachment protein alpha)
- NBDY (negative regulator of P-body association)
- NCAM1 (neural cell adhesion molecule 1)
- NNMT (nicotinamide N-methyltransferase)
- NOD2 (nucleotide binding oligomerization domain containing 2)
- NPL (N-acetylneuraminate pyruvate lyase)
- OCIAD2 (OCIA domain containing 2)
- OR2K2 (olfactory receptor family 2 subfamily K member 2)
- OSTC (oligosaccharyltransferase complex non-catalytic subunit)
- OTUD1 (OTU deubiquitinase 1)
- P2RX4 (purinergic receptor P2X 4)
- PALMD (palmdelphin)
- PDGFC (platelet derived growth factor C)
- PDIA4 (protein disulfide isomerase family A member 4)
- PFN1 (profilin 1)
- PHYKPL (5-phosphohydroxy-L-lysine phospho-lyase)
- PIGT (phosphatidylinositol glycan anchor biosynthesis class T)
- PLA1A (phospholipase A1 member A)
- PLA2G4C (phospholipase A2 group IVC)
- PPP1CA (protein phosphatase 1 catalytic subunit alpha)
- PRXL2C (peroxiredoxin like 2C)
- PSKH2 (protein serine kinase H2)
- RAB8B (RAB8B, member RAS oncogene family)
- RNASE6 (ribonuclease A family member 6)
- RP11-386M24.6
- S100A6 (S100 calcium binding protein A6)
- SERPINB9P1 (serpin family B member 9 pseudogene 1)
- SESN3 (sestrin 3)
- SF3B5 (splicing factor 3b subunit 5)
- SH3BGRL (SH3 domain binding glutamate rich protein like)
- SLC1A7 (solute carrier family 1 member 7)
- SPP1 (secreted phosphoprotein 1)
- SSR4 (signal sequence receptor subunit 4)
- STK17B (serine/threonine kinase 17b)
- STMN1 (stathmin 1)
- SYTL2 (synaptotagmin like 2)
- TAL2 (TAL bHLH transcription factor 2)
- TCEAL7 (transcription elongation factor A like 7)
- TCIRG1 (T cell immune regulator 1, ATPase H+ transporting V0 subunit a3)
- TGM1 (transglutaminase 1)
- TIMP1 (TIMP metallopeptidase inhibitor 1)
- TMSB10 (thymosin beta 10)
- TREM1 (triggering receptor expressed on myeloid cells 1)
- TRO (trophinin)
- TUBA1A (tubulin alpha 1a)
- TYROBP (transmembrane immune signaling adaptor TYROBP)
- VPS29 (VPS29 retromer complex component)
- ZMYND12 (zinc finger MYND-type containing 12)
- ZNF429 (zinc finger protein 429)

Gene set: MGS541 Human mixed muscles necrotizing myopathy v normal GSE39454
Study: GSE39454
